Gene list: GSE107894 Metformin Visit2 Hs Adipose
Species: Homo sapiens
Database: Enrichr library Diabetes Perturbations GEO 2022
Study: GSE107894
Set type: genes differentially expressed in disease samples or models against controls
Resource: https://appyters.maayanlab.cloud/#/Gene_Expression_T2D_Signatures

Up-regulated or higher (159):
ADAMDEC1, ADAMTS6, ADGRB1, ADGRE1, ADRA2B, ALAS2, ARPC4-TTLL3, ASF1B, BBOX1, BCAN, BCL2A1, BLID, CA3, CARD9, CCDC116, CCR3, CD48, CD79A, CEACAM4, CEP55, CHAC1, CHIT1, CHRFAM7A, CLCA2, CLDN1,
CLDN10, CLGN, COL11A1, COL13A1, CPA2, CR1L, CSPG5, CTAGE4, CXCR5, DPYSL4, DRC11, DTL, EML5, ENKUR, ETNPPL, F8A3, FADS2, FAIM2, FAM184B, FBN2, FCGR1A, FKBP1B, FOXH1, GDF15, GGN,
GNGT2, GNRHR, GOLGA6A, GPR179, GRIK4, HAGHL, HBA1, HBA2, HBB, HBD, HBG2, HES6, HK3, HLA-DRB5, HMMR, HORMAD1, HSF2BP, IL1R2, IL24, IL4I1, ISY1-RAB43, KCNH7, KCNN4, KLHDC7A, KLRC4,
KRABD1, KRT1, LEFTY2, LILRA1, LILRA3, LRRC74A, LTB, MCCD1, METTL21C, MLC1, MMP27, MOGAT2, MS4A6E, MUC4, MYEOV, MYL4, NAP1L3, NEFH, NLRP6, NME1-NME2, NPIPA3, NPIPA8, NR1I2, NUPR2, NUTM2E,
OPN4, OPRL1, OR4F21, OR4F3, P2RX1, PABPN1L, PCSK1N, PGA5, PGAM2, PHOSPHO1, PI15, PIANP, PIK3R6, PITX2, PKDREJ, PKMYT1, PPP1R14D, PROK2, PRRT1, PWP2, PYCR1, RDM1, REM2, REN, RNASE13,
RNF103-CHMP3, RNF17, S100A1, S100A8, SCD, SEL1L2, SEMA7A, SERPINA3, SIRPD, SIX6, SKA3, SLAMF9, SLC22A17, SLC28A3, SLC9C2, SOWAHD, SOX8, SPINT1, TBC1D3C, TDRD9, THEM5, TIFAB, TLR9, TM4SF19, TNFRSF17,
TP73, TRIM29, TRIM74, TUBB1, USP17L11, VSTM1, ZBTB32, ZNF709, ZWINT

Down-regulated or lower (124):
USP17L7, WDR87, FGFR3, RPS10-NUDT3, SAA4, ACTN2, FXYD6-FXYD2, FOS, STMN2, BRS3, CDC42BPG, HLA-DRB4, GPR42, KRT12, HSD3B2, RYR1, CTNND2, ONECUT1, EGR1, NPIPA5, MYL2, DTHD1, SERPINB5, USP17L2, RIMBP3B,
MYBPC2, MYL1, CATSPER3, SAA2-SAA4, SBK3, HSFX2, CD207, KLHL14, DYNLRB2, MBOAT4, PABPC1L2A, SIRPG, DCANP1, NTN5, DUSP1, ROPN1, MYH2, TXNDC2, OR52H1, TNNC1, EHF, SERPINE3, OR9Q2, MB, FMO3,
PAX8, ZNF705D, EOMES, AMPD1, KLF2, CLCA4, CTAGE8, CSRP3, TCF21, FOLH1, JCHAIN, NANOS3, NPTX2, MYH7, SPEF1, HLA-DRB3, NRAP, ADAMTS18, CLEC4F, DIRAS3, EEF1A2, CCR6, FOSB, MYBPC1, RGPD4,
MEIS2, SLC6A15, OR2A5, GZMK, XIRP2, ATRNL1, KCNA6, CACNA1S, TMPRSS15, FAM156B, ZNF511-PRAP1, GOLGA8Q, C4B_2, UBE2QL1, TNNI3K, ADCYAP1, RGS4, DLGAP2, CHRM4, CTRL, VWA3A, OR2A42, EDN1, SNX10, C2CD4B,
PAX3, ACTA1, NCR1, SLC7A13, PKNOX2, PRR5-ARHGAP8, CKM, ZNF534, KCTD16, OR52I1, VSTM2L, NR4A1, GCNT4, TPSD1, GPX3, OR4F29, TNNI1, TRABD2B, CKMT1B, KRT7, KLF4, OR4F16, APOC2, SLN
